Organism: Homo sapiens
Source: Harmonizome dataset LINCS L1000 CMAP Signatures of Differentially Expressed Genes for Small Molecules
Set type: small molecule perturbation
Association: gene-small molecule associations by differential expression of gene following small molecule perturbation
Measurement: gene expression by L1000 assay

Increased expression (22):
CHI3L1 1060P11.3 SLC7A11 JUN NQO1 BAG3 HSPA1A MX1 GCLM MLLT11 HMOX1 BLVRB MMP10 H2BC12L H2BC12 S100A9 GADD45A FHL2 ME1 CD55 ASNS TXNRD1

Decreased expression (21):
- MYBL1 (MYB proto-oncogene like 1)
- RPS11 (ribosomal protein S11)
- C6orf62 (chromosome 6 open reading frame 62)
- PPP1R3C (protein phosphatase 1 regulatory subunit 3C)
- IGFBP3 (insulin like growth factor binding protein 3)
- CADM1 (cell adhesion molecule 1)
- TPD52 (tumor protein D52)
- IGF1R (insulin like growth factor 1 receptor)
- PRSS23 (serine protease 23)
- MAGEA6 (MAGE family member A6)
- MAP7 (microtubule associated protein 7)
- IGFBP5 (insulin like growth factor binding protein 5)
- MAF (MAF bZIP transcription factor)
- KLF9 (KLF transcription factor 9)
- LUM (lumican)
- MAGEA3 (MAGE family member A3)
- AREG (amphiregulin)
- DIPK1A (divergent protein kinase domain 1A)
- MOK (MOK protein kinase)
- SYNM (synemin)
- SDC4 (syndecan 4)

Set: BRD-K80970344_-666_A375_6.0_h_10.0_um
